Organism: Homo sapiens
Source: Harmonizome dataset Tahoe Therapeutics Tahoe 100M Perturbation Atlas
Set type: drug perturbation
Association: gene-drug perturbation associations by differential expression of gene following drug perturbation
Measurement: gene expression by RNA-seq

Increased expression (100):
HSP90AA1, INTS6, MKI67, WWOX, VCL, SLC12A2, ZSWIM6, APLP2, LRRC23, H1-0, FHIT, HOMER1, CEMIP2, HSP90B1, ZC3HAV1, PPP1R13B, LOC102724023, MACROD2, RRM2, ADD3, EIF4G2, EGR1, IMMP2L, BAZ1A, AEBP2,
FOS, FAT1, GBE1, HSPH1, GPC5, NFIA, KDM3B, SCAPER, CD55, CBX5, CENPF, HSPA8, TOP2A, H1-4, BRD2, SLC9A1, DSPP, PIK3R3, HELLS, CCDC146, ATRX, GPHN, EHBP1, REV3L, NSMCE2,
TOB2, DOCK1, PATJ, EIF4G3, MSI2, GLCCI1, WWC2, CFAP44, IFIH1, INO80, EXT1, POLN, TGFB1, NQO1, EIF5B, SUMF1, HMGB1, MYO1E, PRPF40A, GCH1, RGS6, DNAJB1, NR4A3, SPTAN1, MORC4,
TRIM72, FTO, KLHL29, ATF3, FUS, FAM222A, H1-2, IFIT2, PCM1, SUPT16H, ATP1B1, TXNDC16, TNRC6B, BZW2, IL6ST, SNRNP70, PRKCA, TACC1, KAZN, BBS9, MPHOSPH8, STAT1, MEIS2, SYNE2, CADPS

Decreased expression (100):
- GAPDH (glyceraldehyde-3-phosphate dehydrogenase)
- AHNAK (AHNAK nucleoprotein)
- NDRG1 (N-myc downstream regulated 1)
- TPT1 (tumor protein, translationally-controlled 1)
- TPM4 (tropomyosin 4)
- P4HB (prolyl 4-hydroxylase subunit beta)
- TMSB10 (thymosin beta 10)
- MT2A (metallothionein 2A)
- UBC (ubiquitin C)
- ERO1A (endoplasmic reticulum oxidoreductase 1 alpha)
- LOC112694756 (uncharaterized LOC112694756)
- ITGA2 (integrin subunit alpha 2)
- EEF2 (eukaryotic translation elongation factor 2)
- PCBP2 (poly(rC) binding protein 2)
- ERRFI1 (ERBB receptor feedback inhibitor 1)
- SERPINB1 (serpin family B member 1)
- RPS27A (ribosomal protein S27a)
- HMGA1 (high mobility group AT-hook 1)
- RPS3 (ribosomal protein S3)
- MYH9 (myosin heavy chain 9)
- ANKRD11 (ankyrin repeat domain 11)
- PLAUR (plasminogen activator, urokinase receptor)
- EIF1 (eukaryotic translation initiation factor 1)
- PHLDA1 (pleckstrin homology like domain family A member 1)
- HSPA5 (heat shock protein family A (Hsp70) member 5)
- SDC4 (syndecan 4)
- DDIT4 (DNA damage inducible transcript 4)
- S100A10 (S100 calcium binding protein A10)
- LDHA (lactate dehydrogenase A)
- SMG1 (SMG1 nonsense mediated mRNA decay associated PI3K related kinase)
- RPL11 (ribosomal protein L11)
- HSP90AB1 (heat shock protein 90 alpha family class B member 1)
- COPB1 (coat protein complex I subunit beta 1)
- WSB1 (WD repeat and SOCS box containing 1)
- CTNND1 (catenin delta 1)
- DYNC1H1 (dynein cytoplasmic 1 heavy chain 1)
- EIF4A1 (eukaryotic translation initiation factor 4A1)
- SEC31A (SEC31 homolog A, COPII component)
- NF1 (neurofibromin 1)
- ASNS (asparagine synthetase (glutamine-hydrolyzing))
- ARF4 (ARF GTPase 4)
- PRAG1 (PEAK1 related, kinase-activating pseudokinase 1)
- FTL (ferritin light chain)
- BTBD9 (BTB domain containing 9)
- GOLGA4 (golgin A4)
- ANXA2 (annexin A2)
- SLC38A1 (solute carrier family 38 member 1)
- GLG1 (golgi glycoprotein 1)
- RPS25 (ribosomal protein S25)
- CDCP1 (CUB domain containing protein 1)
- ARL6IP1 (ARL6 interacting reticulophagy regulator 1)
- ZFAND3 (zinc finger AN1-type containing 3)
- ENO1 (enolase 1)
- S100A6 (S100 calcium binding protein A6)
- TM9SF3 (transmembrane 9 superfamily member 3)
- UBE2D3 (ubiquitin conjugating enzyme E2 D3)
- OGA (O-GlcNAcase)
- TNFRSF10B (TNF receptor superfamily member 10b)
- RPS12 (ribosomal protein S12)
- CANX (calnexin)
- COPA (coat protein complex I subunit alpha)
- TIMP1 (TIMP metallopeptidase inhibitor 1)
- GARS1 (glycyl-tRNA synthetase 1)
- MCL1 (MCL1 apoptosis regulator, BCL2 family member)
- CNOT2 (CCR4-NOT transcription complex subunit 2)
- BIRC6 (baculoviral IAP repeat containing 6)
- ASAP2 (ArfGAP with SH3 domain, ankyrin repeat and PH domain 2)
- TBC1D22A (TBC1 domain family member 22A)
- FLNB (filamin B)
- RPL26 (ribosomal protein L26)
- SRP54 (signal recognition particle 54)
- RPS19 (ribosomal protein S19)
- CTNNB1 (catenin beta 1)
- CAPN2 (calpain 2)
- SUCO (SUN domain containing ossification factor)
- AKAP12 (A-kinase anchoring protein 12)
- PRKRIP1 (PRKR interacting protein 1)
- ZNF654 (zinc finger protein 654)
- VMP1 (vacuole membrane protein 1)
- CD2AP (CD2 associated protein)
- MARCHF6 (membrane associated ring-CH-type finger 6)
- SETD5 (SET domain containing 5)
- KHDRBS1 (KH RNA binding domain containing, signal transduction associated 1)
- TMEM41B (transmembrane protein 41B)
- EPN2 (epsin 2)
- KRT18 (keratin 18)
- ZNF207 (zinc finger protein 207)
- RPL30 (ribosomal protein L30)
- HSPA9 (heat shock protein family A (Hsp70) member 9)
- RPS13 (ribosomal protein S13)
- CSDE1 (cold shock domain containing E1)
- RPL12 (ribosomal protein L12)
- RPS23 (ribosomal protein S23)
- NPM1 (nucleophosmin 1)
- RRBP1 (ribosome binding protein 1)
- DSCAM (DS cell adhesion molecule)
- HMGA2 (high mobility group AT-hook 2)
- KDM3A (lysine demethylase 3A)
- RPS8 (ribosomal protein S8)
- TAF15 (TATA-box binding protein associated factor 15)

Gene set: APTO-253_HCT15
APTO-253 perturbation in HCT15 cell line (Tahoe Therapeutics)
